BRD-K01868942_3-(piperidin-1-yl)propyl-4-amino-5-chloro-2methoxybenzoate . Hydrochloride_HEPG2_6.0_h_160.0_um
Homo sapiens, Harmonizome dataset LINCS L1000 CMAP Signatures of Differentially Expressed Genes for Small Molecules

Set type: small molecule perturbation
Association: gene-small molecule associations by differential expression of gene following small molecule perturbation
Measurement: gene expression by L1000 assay

Increased expression (29):
1060P11.3, ANPEP, CAV1, CES2, CYP51A1, DDIT4, DHCR24, DHCR7, DNAJA3, FADS1, FDFT1, FDPS, FHL1, FXYD3, GABBR2, HMGCR, HMGCS1, IDI1, IL6ST, LAPTM4B, MSMO1, MT1E, PSAP, PTGES, SCD,
SFRP1, SPARC, TNS1, USP13

Decreased expression (33):
ACTN1, ADAM28, AGR2, AKR1C3, CCN2, CD24, CRIP1, CRISP3, CSRP1, DDX3Y, DNAJC12, DUSP2, EPCAM, FOSB, HADH, IER3, ITGB1BP1, KDM5D, KRT19, LTBP1, MAP7, MMP7, MYB, PCP4, PHLDA1,
PKIG, POSTN, RRS1, SULF1, THBS1, THBS2, TRAF5, WT1
